CRCGN015_HEPG2_48H:O12
Homo sapiens, Harmonizome dataset Carcinogenome Chemical Perturbation Carcinogenicity Signatures

amsacrine 10.79 um perturbation at 48 h in HEPG2 (Carcinogenome)

Set type: small molecule perturbation
Association: gene-small molecule perturbation associations by differential expression of gene following small molecule perturbation
Measurement: gene expression by L1000 assay

Increased expression (1000):
PIK3CA STIMATE ZNF415 LDHB CIAO3 CNGA1 TRIM13 SSBP2 CHAC1 RTL8A ARL4C GNA15 CRYBB1 BZW2 SRI FUT1 HESX1 WNT7A BACE2 APOL5 CCNA1 GUK1 PTPRN GPRC5D PFKM
PRDM12 ICAM5 TAGLN3 CAPN1 FPR3 CEBPD ARHGAP22 PRSS23 AP4M1 INSL5 CINP LIN37 CLDN7 PRKAR2B DGKB CACNB3 LARP6 JHY AK5 JMJD4 IL1B CALHM2 THEMIS2 GHRH SYP
LDAF1 ARHGEF9 IRF6 ATRNL1 BAD CCRL2 UBE2L6 DNAJC17 FCGR3B TMEM40 LDOC1 CA7 TMEM158 TLN2 CAB39L GPR63 H2BC17 CRYBA2 IL25 CRYBA4 TAS2R1 MUC1 VENTX MMP2 HTR6
KCNA1 H2BC12 CELA2B ACVRL1 P4HTM INPP4B TYW2 REM1 C3AR1 CABP1 OAZ2 GPR132 CEP15 WNT6 NHERF2 IQSEC2 CHST4 AIPL1 LRRC49 ACTL6B PGBD5 SYN2 MEAK7 DNAI4 VTCN1
RHBDL1 TREM2 IGFBP3 NACAD NFATC4 ANKRD37 HDGFL3 SLC7A4 OR10H3 CXCL2 ADAM8 CACNG3 APOBEC3G DOC2A CACNA1C HSD17B1 KIAA0319 RRAS STYK1 EHF ALOX5 PNLIPRP1 GCG SIGLEC9 TSC22D3
OXCT1 TNFAIP8L2-SCNM1 TM6SF1 CRELD2 GPC1 ITGA8 GFRA4 PRSS16 CDCP1 INA ARMCX5-GPRASP2 MAMLD1 ZBTB3 PTK2B PIK3R5 FFAR3 MSR1 STOML1 APOBR A4GNT TP73 PSENEN CAMK1D CD9 KIF26B
BTBD8 ENTREP2 PDE6B CDC50B HILPDA FAM90A1 TRNAU1AP PPOX CD200R1 FRMPD4 PCLO IAPP CAV1 HDAC9 KIAA1614 RPS6KA6 UPK1A SLC11A1 RASL10A MARCHF1 NXPH4 HCN4 MCHR1 ZNF804A KIAA0513
CORO1A NMBR PRKCE IDO1 ELAVL4 DNAJC28 GHR PTPRT DRD5 GPR15 CAMKV ATP6V1F GPRIN1 ZNF215 STMN2 ZSCAN9 TMSB15C FEZF2 RUNDC3A MSTN TCN2 OR12D3 B3GALT4 CHRM5 PEA15
AANAT CD52 DENND2A ADCYAP1R1 AMIGO2 TAAR5 RASL11B CD86 CLEC5A HHLA1 FSD1 SST SLC15A3 PLA2G2F UGT1A8 GJB5 SAMSN1 SLFN12 DSE B3GALT5 FRMPD1 UPP1 NTRK1 CCL7 INSRR
FLNC RAB4B KIR3DL1 MLLT11 SARM1 TLR1 PRDM9 PEX5L ZNF350 KRT32 ADCYAP1 OPRD1 KLK1 EID1 CKMT1A PLCH2 RAB3A DOC2B SUPV3L1 EMILIN2 GUCY1B1 CLDN8 SCN3B PRKX DRD1
ENTPD3 OPN1MW3 ATP11B NFKBIL1 PAQR5 TESK1 ANGPTL2 EPN3 H2BC3 ARHGAP8 NCS1 HSPA2 IER5 EHD2 IL15RA SYNDIG1 ZBED2 KCNH1 ADCY2 CCL8 CYB5R2 LRRN2 DNAJB5 PSORS1C1 TEF
ADAMTS8 HECW1 VSIG4 EML2 EDN1 LGALS13 SPINT1 H2BC21 KCNS3 PTGDR2 CDADC1 ADRA1B KISS1 TPH1 ZNF155 HPCAL4 NIT1 MMP27 BRME1 PRKG1 RBM15B EGF MARK1 AJAP1 CCDC33
BEST2 PRAMEF13 SURF2 HSPB3 CCDC169-SOHLH2 PRR15L GPR75 FCGR2B TFDP2 SARS1 HDHD5 PRKAG2 DNAH6 KCNC4 ATP8B3 TAS2R3 CLPS BMP10 RAB6B KRT83 FSHR CMKLR1 CYP17A1 CYB5R1 SBDS
S1PR5 FMNL3 SLC2A4 KCNJ4 IL1RAPL1 LUM SEC14L5 SPOCK3 ARMCX4 NIPSNAP3B CLEC7A SPINT2 NOX4 TNFSF9 KLK5 CALB2 PARP8 TRPC4 EVI2A GHSR SH3BP5 SSX1 TRIM36 BMP5 CAPN9
CLIC2 CDK5 KIF1A TRPC6 PLA2G7 DOT1L CPTP GJA5 POU6F2 RNF25 KLK15 PARD6A ADAM11 CELA3B PPM1E ZNF35 PMVK ZNG1A FAM246A CELA2A SIGLEC1 TIPRL ZNF141 FOLR3 TTC9
ASIC2 PGP BSN BEX4 CNKSR2 GPR162 INS SLC17A7 TRIM11 VPS50 ARHGEF4 KLHL4 RASAL1 IL23A PLAAT4 USP29 TLR3 CRMP1 RIMS3 GUCA2B RAB25 NVL OPTN PDE12 ST6GALNAC5
VGLL1 MED22 PLEK2 AGTR2 NPHP1 TFAP2A CDH9 KCNN3 TNNT1 ST3GAL5 PRMT8 CSRNP2 GRIN2B CD8A CTBP2 B3GALT2 FAM3C TRHDE ABHD8 IMPG1 RARG KIR2DS4 NOL3 ST7L CXCL11
WNT7B DIPK1A EMX1 GRM7 SLITRK2 CBY1 KCNE1 ZFP36 SLC24A4 MSH4 NEK11 NYX RBPJL FGF5 COPS6 RAC2 SLC4A3 TRPV5 PDYN MEF2C SSTR4 RTP4 SCPEP1 MAP2K1 CABP2
MRM1 JPH3 KCNJ5 CD300C NECAB2 FGF23 UCP1 CDKL1 RIMS1 AMPD1 PRSS50 RHBDF1 THY1 FABP6 THRB KCNJ1 SPRYD7 FSCN2 HABP2 NPL ZNF257 OVOL2 FOS SNCB EPS8L1
HOXD12 HSFX2 FABP3 SLC1A7 THSD4 RAB43 FZD1 NAMPT MYH4 HTR2A PGM5 RPRM OR2J3 OR3A1 ADAMTS12 CFAP43 ITPKB SPATA17 ADAP2 IL12RB1 GBX2 CSRNP3 ADRA2B ANKS1B PRKCG
CTSK OR7A10 IFNW1 NPBWR2 PHF13 KERA CALCR OTUD7B PLA2G4A TRAPPC14 MOCS1 LY6G6C CCR1 IFNAR1 PRRG2 NTSR1 MBOAT2 SLC30A4 TIGD6 PSG2 H2BC11 LINC02210-CRHR1 PPP1R13B GUCY2F FICD
MSRA HIGD1B SH3GL2 TREH PVRIG NME7 ASCL3 ATG7 GNG11 HCRTR1 XCR1 DCX SMPDL3B RAB33A PTK6 ZNF354A STARD8 BTC STAT4 GRM5 RTL8C SORCS3 KCNK3 PLAAT2 SEMA7A
LBX1 PPIL6 EFNA2 TDRKH GABRG2 ZNF835 TUBAL3 FMNL1 CRYGA LILRB5 ADIRF ADAM30 MYO16 SLC34A1 CSDC2 GPR85 PLEKHO2 PRSS22 RAPGEF4 KCNB2 LRTM1 FBXL12 PPIAL4H ARPIN-AP3S2 ZNF214
ZNF93 CDK5R2 MS4A2 SERPINI2 LOC102725023 KCND2 SLC8A2 PTN AP3M2 NR5A1 FGF12 FCGR2A MLNR KCNV1 PILRA TTYH1 GCNT4 CARD14 PRKN PDE4A RAD21L1 IFI16 HPGD SH3TC2 AVPR2
MYF5 ACTL8 IL1A GNLY ADAM15 OR1G1 OR3A2 SLC7A7 ZFPM2 TSPAN12 TAS2R13 CHRNB4 GRIK4 C5AR2 EFHC2 TMEM35A CACNG2 FKBPL SLC27A3 CAMK2A FOXD3 H2AP CCDC121 TAGLN2 PLSCR3
ELMO3 IFNA5 MLLT1 IGSF6 CPSF4 FAM131B SCN2A CRYBG2 PLA2G1B ZNF221 GIMAP6 PHF24 PSMB9 TAB1 PITPNM3 RGS2 UNC13A TRIM49D2 FBXL7 TREX2 LSAMP H4C7 CPA1 GJA1 SECTM1
RND2 GNG3 NCR3 SLC27A6 B3GALT1 STXBP5L WRNIP1 GBA1 PHEX MOGAT3 PRRG3 SLC6A9 TRPM2 MAGEC3 OR10J1 MMP23B GABRA5 DUSP21 CACNA1E NTNG2 NDUFAF5 IFT54 MYO3A TFPT CSN1S1
KHDC1L TUBB6 TMEM265 SLC9A3 SLC9A2 BCAT2 PRDM14 CXXC4 HPGDS PLEKHH3 G0S2 THBS3 OR2W1 TUSC3 RLN2 PITX3 TREML2 TENT4A TULP2 GFM1 SEPTIN4 GABRA4 SACK1E GNAT2 TAS2R16
ST8SIA3 EPHB1 RIT2 NRGN OR11A1 TEX12 CD37 GP9 ATP6V1G2 FMO1 ALX3 SHISAL1 NALF1 PAX4 TCEA2 RPL39L OSBPL1A KCNB1 MC5R GIPR PLS1 GNGT1 GRPR TNFRSF6B CYP26A1
IFT56 NFIX CLUL1 MC2R IFI6 MAP3K20 HOXB8 CCL2 SIGLEC8 PNLIPRP2 ADA2 AP1S1 GNG12 ARF3 ACR OCM2 KLRG1 KCNQ3 PNMA3 FJX1 S100A14 TMPRSS6 GLI2 MMP10 OR1E1
CLDN14 LIN7B SEC14L4 ADGRB2 SLCO3A1 GPC5 ATF3 HTR1E PYHIN1 MGAM2 NEURL1 SERPINB2 SPHK2 ARMCX1 TRIP6 DHRS7 RADX GPR173 MAPRE3 GTPBP10 TAF5L PIGR PAPOLB ZNF208 GUCY1A1
LRRC8B GPR25 NCR1 GNAO1 PCDHB8 KCNMA1 FOXL1 KIR2DL4 NPVF TDO2 KIR2DS2 PPEF1 MEST HPSE LFNG PLCL2 ELMO1 VWA5A ETV7 ZDHHC13 CTSD IL1RAPL2 FRRS1L STX4 PURG
SCRT1 VPS35L GRIN2A HOXC5 NPAP1 DIRAS2 TPST2 CASP5 DENND2D CBR1 DENND1B VAMP4 EPHA7 ARL4D RGCC PCDH11X CALY SUSD4 STAC HSF1 ANO2 MAGEL2 MYBPH CHD6 H1-2
SLAMF8 GNAT1 ALDH3B2 MAPK11 ZNF682 SNCG SNX7 DUSP28 ZNF154 FRMD1 SPON1 PLAAT1 SPEG EXOC6B CCDC91 NKX2-5 SLAMF7 RFPL1 CAMK1G FAAP20 MPP2 B3GAT1 OMP MROH9 PIK3IP1
ABCD2 KLRD1 KIAA0408 RNF17 CELA3A LRRC32 SLC5A12 CDH8 PTGDR FGD2 EFNA5 ZNF816 KRTAP2-3 PARP11 GALNT14 TSPAN2 VHL HOXD3 NABP1 ADAMTS1 SLC22A2 DLGAP2 PDHA2 ARHGEF38 CLCA4
FXYD5 SPIN2A TPSD1 TLR8 ATOH1 ZNF780B CDH20 TRIM49B ADAMTS20 PTTG2 AMELX MGAT4C AMHR2 ENPP4 GDAP2 GLRA3 GPR68 MYBL1 PNLIP DOP1B KLK10 DCN NPY4R2 KIF24 GK2
NHERF4 BUB1B-PAK6 ADAMDEC1 ATP1B4 TDRD12 MFSD6 KRT24 ARL15 IGFBP5 LAIR1 ZNF749 ZNF157 RFPL3 P2RY4 DGKI FBLN2 SPMAP2 RORC ZNF250 KCNK13 PNMA8A KIRREL1 PMFBP1 ACTN3 BFSP2
TBX6 ZNF471 GPR37L1 NXPH3 TNFRSF8 HEMK2 RYR2 TIMP2 ATP1A3 GABBR2 GABRB3 SIGLEC6 RAB31 RUSC2 SIRT4 TBX4 EPHB6 CRHBP PROP1 SYN3 MC3R OR2B2 PAX1 EFNB1 ELOA2
PSG5 PRICKLE3 ATP2B3 CYRIA TEX11 GPR32 PLAU FAM135A ZNF701 PCDHA6 FGF7 EDNRA FGL2 RBM34 STAG3 CYP11B1 PLPPR4 PTGIR PTHLH CD22 GJA3 LGI2 CCL11 CTRC ZNF239
DHRS9 GCM2 FGF22 EFNB3 USH2A MSI1 OR1A2 ACKR3 ASIC4 AQP8 IFNA16 TUBA4B TLL2 SLC5A2 SLIT3 TACR2 AGPAT4 PTGS2 TAX1BP3 BAIAP3 ACP5 GRIK3 EGR4 FXYD7 RIMBP2

Decreased expression (1000):
RPS4Y1 ALDH1A1 RHOB ANXA5 HMGA2 APOH S100P ETFB APOA2 AHSG KDM3A ITIH2 APOB NFIL3 PYCR1 SEC23A IL17RB APOA1 AMBP C5 ABCC2 RPS6KA3 EML4 CEBPA HPD
COL9A3 ARGLU1 TRPC4AP ANKRD10 RELN ASPSCR1 ADI1 SERPINC1 AGMAT THAP11 SKIC2 GMDS ANKRD17 MAP4K4 HLF RBP4 PROS1 ID2 GPC3 IPO4 SERPIND1 TM9SF2 ODAM NCOA4 HACD2
OXA1L MCM3 YTHDC1 IST1 LYZ APOC3 DDX5 IBTK NUBPL TBP SUPT16H PPP2R3C CPB2 MBNL3 ASGR1 TFB1M PPM1D MGST2 ASGR2 SLC5A6 FBF1 CASP7 VIL1 KIF14 SCAF8
TLCD3A SSR1 ASXL1 SCAND1 NNT ATG9A PECR A1CF PHKB IGF2BP2 MEX3C CCNA2 SERPINA7 MTTP RSAD1 SEC31A PLOD1 PRMT5 EZH2 IQGAP2 WDR43 CRLF1 PROM1 HERPUD1 IGFBP1
FKBP3 CSE1L RNASE4 TESC TPX2 TARBP1 PRPF39 PRPSAP1 SEC24A HELZ ABCG5 PSMG1 APOM PTCD3 ZC3H7A SULT1A2 ECD PIPOX ASXL2 SNX5 SLC7A6 ARL5A MAGED1 FNBP4 NPC1L1
RNASE7 XPO1 ATP1A4 SREK1 REV3L NCK2 ORM2 TMX1 ANAPC1 B4GAT1 ATP5F1A FGL1 SSUH2 P4HB RPN2 PEBP1 FABP1 SLC39A6 CSK CHKA KIF20A B2M YTHDF1 ATP7B SERINC1
CHPT1 AFG3L2 SAA4 TMEM135 EAPP ANP32B POLA1 MCM10 GOLPH3 DHRS2 PIEZO2 SLC27A2 MARCHF7 C4BPB EHBP1 MTPAP VPS54 IDE SHCBP1 SMG8 SLC17A9 ALDH18A1 SIAH2 RPS13 CFI
UBP1 PUM2 SLC43A1 PSME2 RPS29 DENND5A ORM1 STX16 ABCB6 CNNM3 RBM15 SESN1 HSPA5 SOAT2 PLK1 RPS27 PPP2R2A CLK4 RPP38 TGFBR2 A2M NHERF1 RPS15A ABCE1 KIF1B
SCML1 ZBTB11 KIF5B ZNF556 GOLGA6L9 HMG20A P3H1 BCLAF1 FGA DMAC2L GCFC2 CD320 RPL36AL TENT5A PCMTD2 ERLIN1 ACIN1 UBE4A TRIM26 TCERG1 ASCC3 TF SRP54 PHLPP1 LBR
KRT10 LRPPRC CRYZ DCXR AKIRIN1 CDK6 WAPL UCKL1 ADNP F7 GCSH MBIP MRPL19 CDR2 ZMYND11 DUSP9 ACTG1 NME4 ASDURF NPIPB5 KMT5B TUBD1 NEDD9 TTC31 NEMF
NISCH DHX29 RAB4A RPRD2 NCOA6 TXLNA MED23 RBM39 PGC INPP5A MCUR1 RBM14-RBM4 CPPED1 SLC19A2 ABCF3 TM9SF1 CEP43 SERBP1 SH3BP4 PNN FASTKD5 UBIAD1 EPM2AIP1 TENT2 PDE3B
SLC25A2 ZNF189 CNDP2 RPL11 HNRNPDL SPOP GGNBP2 HDAC1 GAS2 SFPQ LPGAT1 PCBD1 TIA1 ELOVL2 VDAC1 BST2 UQCRC2 CDH2 ZNF512B ATMIN PFAS SDR39U1 SLC25A13 CA5A COPB1
LANCL1 LRP5 ALG8 ASAP1 SLC35H1 HNRNPM PABPN1 CAPRIN1 EPB41L2 PDZK1 RNF220 CST3 PRP4K OTUD3 TMEM214 GOLGA8A TMEM131 PARP4 IKZF5 RPS6KB1 TIMM13 GDF15 PLEKHB1 NUP43 TRIP12
ANKRD40 UQCC1 YIF1A COMMD3-BMI1 CPNE1 CASC3 ZBTB24 SEPTIN2 JARID2 WDR12 FAM8A1 SETD5 SAE1 TRIM44 NDUFC1 SLC22A3 LONP2 HDLBP NIPSNAP1 FXN ZNF587 ATAD2B NUP210 NPR2 DNAJC9
TMED7 UNKL CHD1 ZNF518A CNOT1 KAT7 DONSON FGB F5 MATN3 STAU1 PLAC8 HNRNPK CYP1A1 CDK4 CHMP4B SLC22A5 DDX3Y CNPY2 CAPN7 RPL37 HADHA TSPYL4 YTHDF2 USP7
IARS2 FER SRSF2 RBBP4 DAAM1 TSPYL1 BLMH CPVL ORC6 ZBTB35 LASP1 FOXRED2 PAAF1 GIPC2 ATP5PD RBFA ARID3A PIGZ SEC16A LCAT LARS1 DDX46 TXNDC5 PIGG JMJD1C
DDX56 RBBP6 TMEM185B NR0B2 APOC1 CEP85 FAM53C CPNE2 HADHB PCYT2 ENOPH1 RMND1 KDM5D ANG CSTF3 SS18L1 TTC28 USP1 NEK9 CLTC ERBB3 RPS8 DNAJC10 PJA2 RNF114
YTHDF3 ARFGEF2 NAGPA XYLT2 NELFCD ELF2 TRIM28 PPP6C RPLP1 NLRP4 GPATCH8 SPHK1 PUM1 PPP2CA HSPD1 RPS17 CNIH1 ADH6 OSBPL9 HOMER1 NAE1 SERPINA3 SPATA20 MGA UIMC1
CHD1L LYRM1 RETSAT SACS STAT3 RIOK2 AXIN1 USP24 MTUS1 ITIH3 UQCR10 DKK1 LGR5 SLC35D2 NCOA3 SULT2A1 WAC RBM12 ZDHHC6 ETV4 ZNF443 GALE FGG ARID4A USP8
RPS15 FBXW4 HS2ST1 STK25 BMS1 COX15 RANBP2 QPRT WDR33 YRDC THUMPD1 ACSS3 DIXDC1 DUS1L PPP1R8 ACY1 ENDOG C3 FAM168B CD99 SON ZCCHC8 GIGYF2 MZT2B MDN1
CTPS2 GTPBP8 SCRN1 NUP160 SERPINA10 STX17 CTR9 LIN7A SNTB1 PM20D1 PLAGL2 FKBP10 GK RPL4 MRPL3 HDAC3 GRSF1 SLC41A3 GOLGA1 ABAT GMPPA ZNF266 ZNF24 GID8 CENPN
NAA35 COCH BCAS3 YME1L1 ITCH CIDEB HNRNPF MTO1 ARFGAP1 SPTAN1 CCT7 ATXN7 EIF1AY UBC ATP6V0E2 GFPT1 CLINT1 POTEF KPNA2 RPS26 PCM1 RPS12 HEATR3 TM4SF5 TTF2
ATAD2 TBC1D4 SERPINF1 UTP20 COQ2 VCP PGM3 LAIR2 JADE1 IGF2 ZC3H4 CHSY1 RPS3A FBXO5 GTF2H5 ABCB4 HNRNPR KPNA3 DCLRE1C RCOR3 DCPH1 KDELR2 SORL1 GCNT1 DLK1
UBB RNF144A EIF4B PPM1H CABIN1 APPL2 EMC8 RPL9 NIP7 XRCC5 GLT8D1 RPL21 TOP2A CNOT7 MRGBP ASF1A CTDSP1 PIK3C2A PIGB LUC7L3 NRDC SECISBP2 DAZAP1 AK4 CTSG
AKR1D1 USP48 RPL7 PRPF8 GTF2H2C RPL39 RTRAF MAP3K4 CLOCK ZNF652 CKAP5 NFS1 APOE MAGT1 SHOC2 ARFGAP2 GAA SPDL1 HSD17B7 RPL30 EWSR1 MARF1 MRPS7 PRKAR1A ADGRA3
LAMC1 CDCA4 SPTBN1 MRPL23 HJURP PARN ACSL3 NAP1L4 RPL23A ZBTB20 OLA1 LYSET GPBP1L1 SEC23IP MED17 PHKA2 PHB1 CAND1 RANBP9 MAP4K3 YTHDC2 G3BP1 PON2 RPL13A PSMB1
NARS2 RPL6 RPS19 MKI67 TSTD2 DCTN4 FLNA STRN3 STOM TASP1 AAR2 GMPR2 SRRM1 LGR4 DHFR U2SURP TLE1 MSX1 SRSF10 ASH2L SERPINF2 C1GALT1 IPO5 DGKD RPS25
ANKHD1 CDCA3 SEC61B ARCN1 MAGEF1 MAN1A1 PHB2 SRPRB RPS2 CNOT9 FRS2 DLGAP5 MTHFD1 KIF2C GTF3C3 TM9SF3 MPZL1 SRSF9 RPLP0 UGGT1 CCND1 RPL8 RBM6 CHCHD3 MRPL33
DIAPH1 BRD3 EIF4A1 TFF1 SKIC3 TRAM2 PTBP1 PPIA DGAT1 POGLUT2 DNMT3B POLR3D ROCK2 AZIN2 CCDC85C HGD ERAP2 RPL12 FKTN GALNT1 EEF1A1 HAUS4 MLANA SPTLC1 SOCS6
TBCA YWHAB KDM1A PDF RPL41 CDK5RAP1 HACD1 LIPT1 SNF8 E2F6 RPL27A ZNF516 LMAN1 NT5C2 PROX1 MTG1 CANX PHF10 DHCR7 MEMO1 TTI1 NUS1 RHBG EIF3CL TGOLN2
SLIRP MCCC2 SLC38A10 PHOSPHO2-KLHL23 NSMAF HMMR INPP5F DNAJC5 BPTF CCNJ LRBA SLC2A8 RBM25 POLG2 RPL37A DARS1 RALGAPA1 RPL27 RPL32 DSN1 MRS2 LIPC RPS4X ABCA5 SNX24
NOLC1 PLCG1 FLVCR2 SIRAL2 HNRNPD SERINC5 FLT3 CS DYNC1H1 TAF11 SUZ12 TMEM260 PSME1 ECHDC1 RPL18 RPL19 NPM1 VTN RPL35 LOC112694756 CEP76 PAXBP1 SBNO1 SOAT1 PRKDC
CD164 APEX1 AGR2 PDSS1 SPC25 PSPC1 RPL17-C18orf32 SCFD1 DMXL1 GJB1 CNOT2 ALG9 SUV39H1 ABCB1 DUSP3 SRSF6 RPS10 PEX12 NUP98 HHEX LCMT2 PDIA6 VKORC1 CCL20 SF3B1
DDX19A SEC61A1 NEDD4 APMAP SUMF2 TULP4 PEG3 NCBP3 LRRC20 RPS18 FAM169A EIF4E TTK VPS35 KANK1 HSD17B11 CCNL2 RPS23 IPO7 MSL2 RPS27A PAH CCT3 UPF3A EMC1
SRSF3 RPS7 PRC1 MAK16 GYG2 ADGRG6 G3BP2 PIGF CLCN5 ACOT2 QDPR DDB2 NDUFB1 LOC128031832 GLG1 LARP4 TPT1 APLP2 CHD9 FAM193A CTSH TNFRSF10B ARL6IP1 GDI2 MCM5
GORASP2 RPS5 PITRM1 HNRNPA2B1 BRD7 NAA16 EP300 HSD17B12 RBM28 SMC5 ZNF551 SRSF1 ZMPSTE24 NPLOC4 XPO6 MED13 RABGGTB DHRS4 TOMM70 CAVIN2 CLPX CPSF6 DCTN5 CLDN1 TACC3
CALR TYR GEMIN2 TJP2 MIS12 POGLUT1 KIF23 BTAF1 MTMR4 RALGAPB RPS6 WDR59 MPC1 ALDH4A1 ZNF106 SLC37A4 CYP27A1 PTGES3 MBTPS1 FNDC3A ARHGAP17 TSR1 GATA4 EIF4A3 ATP8B1
SH3D19 PNPO CENPA REV1 GLDC MRPL46 MBL2 NDC1 HDDC2 IL6ST SUMO4 ABCC6 CARMIL1 NEK3 EDF1 ETNK1 MAPRE1 EIF3B ZFYVE16 USP6 TEX10 FN3KRP PRPS2 TAOK1 TP53
ELAVL1 RPL3 FBXO11 FASTKD2 USP11 NELFA GUF1 RPL38 HSPE1 MICA AUH C2CD5 CIRBP TEX2 LIME1 TMUB2 MUL1 CDKN3 AP5S1 SMN2 SPG7 SETD6 KIN AGAP4 HKDC1
TIGAR TMT1A HEXIM1 FAM222B SPAST SLC19A1 CARM1 SLC35B1 LRRFIP1 LIN7C THADA KCTD3 OXSM GPHN CERS6 NEDD8 TTC38 PIK3R4 MED13L WDR6 ACOD1 HNRNPU CMPK1 OGFOD1 TKFC
